CRCGN017_MCF10A.TP53.M_24H:E05
Homo sapiens, Harmonizome dataset Carcinogenome Chemical Perturbation Carcinogenicity Signatures

3-chloro-4-(dichloromethyl)-5-hydroxy-2(5h)-furanone 34.5 um perturbation at 24 h in MCF10A.TP53.M (Carcinogenome)

Set type: small molecule perturbation
Association: gene-small molecule perturbation associations by differential expression of gene following small molecule perturbation
Measurement: gene expression by L1000 assay

Increased expression (108):
PDLIM1, HMOX1, TNIP1, UGDH, OXSR1, TCEA2, RGS2, AGR2, TICAM1, SERPINE1, DNAJB2, INPP4B, SLC2A6, ALAS1, CTSL, CASP2, DUSP11, STAP2, IFI6, PSMD2, PARP12, PTPN1, SQSTM1, ADRB2, DDA1,
PTGS2, CNRIP1, TIMM17B, MYH9, TMEM131, ARHGEF2, SSR3, HERC6, LGALSL, MSRA, RBBP5, ARHGEF18, DUSP14, MVP, SLC35A3, FHL2, MCOLN1, SQOR, RAB8A, AMOTL2, IQGAP1, DNAJB1, PLA2G15, DDX27, TTPAL,
ARHGAP17, SYNGAP1, ZMPSTE24, EHD1, SCAF8, RELA, UBQLN2, CHPF2, TXNRD1, TOMM34, PLSCR3, UPF1, SERPINB7, CAP1, CIAO2B, CSNK1E, ACTN4, FSTL3, NDEL1, LRP10, PPP1R11, VAT1, PLEC, HECTD3, STT3A,
EIF2S3, PIAS3, OSTF1, FOXD1, BAG3, ATP13A1, TIMM10B, LGALS9C, IL1B, IER5, TMEM50A, RELB, SLC16A2, EPB41L4B, GNG5, CEMIP2, PMP22, ITGA5, KRT34, YTHDF1, PSEN2, TUFT1, TMEM40, DNAJC2, MX1,
KDM5A, ZNF638, CDPF1, SERPINB2, CDK9, PUM3, IL4R, MNT

Decreased expression (177):
KIF14, DCK, NLRP4, CCNB1, CCNB2, PSRC1, TOP2A, NUSAP1, CDK1, PARPBP, HADH, CDCA3, OXCT1, HOXA5, KIF11, STMN1, B4GAT1, HMMR, CENPA, CDC45, ASPM, OIP5, CCNA2, AURKB, RPA3,
LYPLA1, FBXO5, NEIL3, PBK, KIF18A, ANKRD10, DEPDC1, SPC25, SESN1, DLGAP5, CDKN3, KIF23, TROAP, FOXM1, DDB2, BIRC5, KIF4A, KIF20A, HJURP, NEK2, CDC25C, NCAPH, MXD3, MPHOSPH9, PLK1,
TTK, MYBL2, CKAP2, HAUS4, NDC80, POLE2, SKA1, RACGAP1, GINS1, CLPX, GPR19, MRPS16, YEATS4, DSCC1, NSDHL, KNTC1, DHFR, MKI67, NCAPG2, ITGB3BP, CDC7, INTS14, AUNIP, MAD2L1, ERCC6L,
PLK4, ZNF267, ASF1B, LBR, MKKS, CENPS-CORT, RAD51AP1, CENPE, TCTN1, TACC3, KIF15, EMC9, KANSL1, BCAP31, LYPLA1-TCEA1, TM9SF3, CCNF, GPN3, HMGN5, COPS7A, CBX3, BRCA1, PCBD1, PSIP1, CENPF,
E2F8, PSAT1, CT55, XPOT, FASN, DNA2, PSPH, EXO1, HOXB3, CENPI, CETN3, BNIP2, EZH2, FANCI, SUV39H1, NPM3, CEP55, RMI1, METTL4, FIRRM, NUP85, PHGDH, ARHGAP11A, RFC5, PTEN,
TAFAZZIN, RPL10L, COQ3, POLE, IPCEF1, SEPHS1, PSME1, ZNF217, CDCA4, PCLAF, ZNF384, GTSE1, TMEM187, KIF20B, BORA, SMC4, NUP43, EVI2B, SKI, WDHD1, PMCH, STIL, KIF18B, PIH1D1, PMS1,
APIP, ATAD2, ATL2, CPAP, CD320, NUCKS1, NUP42, PDIA2, LETMD1, TRIB3, PSMC3IP, TIMM9, EMID1, DEK, DUT, HELLS, NCAPD2, RFWD3, RAB33B, CPOX, UNC5B, CYCS, KRT86, NUDT6, CAMK4,
CETN2, GMNN
